HD Grade 2 Markers In Human Caudate Nucleus (HG-U133A) GSE3790
Homo sapiens, Enrichr library HDSigDB Human 2021

Study: GSE3790
Set type: gene signatures collected for Huntington's disease research
Resource: https://www.hdinhd.org/

Genes (1507):
VAMP2, DACH1, LTBP3, ATP6V1G2, GSN, LRP4, BANP, NDUFA8, PDP1, PHYHIP, PDPK2P, PKP4, NCAN, MICALL2, NPTN, MCUR1, NACC2, ZDHHC11B, CHSY1, MAN1A1, SATB2, ZFP36L2, CASC3, PDZD2, RFTN1,
CDK5R1, MAX, RGS20, PIDD1, SNTG1, CALY, AKR1C2, TUSC3, EVL, AQP4, MAP2K1, LMO7, ADAM23, HLA-DRB4, B3GNT2, SERPINA3, DBT, LGALS1, TMEM47, KLHDC3, LTF, HRH3, FUBP3, FAM3C, PTPRK,
TJP2, CACNB4, SNAPC5, PRCP, DPY19L2P1, EPB41L1, ZBBX, RIMBP2, H1-2, PDLIM1, ANXA2, DDR2, HMBOX1, GAD1, FAR2, THY1, MAN2A1, NAV2, PAPSS2, KCNIP2, ARPC5L, MPPE1, CELF3, EGR1, GPR6,
HSPB8, IFNGR1, IGFBP7, TMEM255A, TUBB4A, YTHDC1, LCAT, PAK3, SPECC1L, GNAL, FXYD1, RNF6, AMPH, FKBP1C, PTTG1IP, SOX2, INHBB, PLPPR1, SMIM10L1, ANO3, FCHSD2, CNR1, CACNA1I, UQCRHL, DGKZ,
ITGB4, SPOCK3, CCDC88C, KCNAB1, FNDC3B, PECAM1, ALDH6A1, TRANK1, GABRD, CDK5R2, CLCN4, PRKAR2B, RAB26, HBP1, MTHFD2, ARMCX2, CAST, RAP1GAP2, AKR1C3, AKR7L, PCNT, DENND1B, ATP5MGL, FAM13A, NFASC,
RAPGEF3, PIN1, ROCK2, RNF114, CNOT2, CACNA1A, NLGN1, NOMO3, INPP5F, GATM, LZTS3, PSD, GABRA5, XK, RBFOX2, CTBP2, FRY, DLG5, MT2A, MLLT11, B3GALNT1, TUBGCP4, TAGLN, ACKR3, IGFBP5,
SPTBN2, ARHGAP29, LEF1, GRAMD1C, PRR11, PLD3, ST18, ZNHIT3, CLK1, CDKN2D, CEBPD, SLK, CDC42, OSBPL8, RIMS2, SHTN1, RGS1, SPAG1, LIMK2, HMG20B, FYN, GABARAPL3, MSN, CCP110, SYN1,
TSPYL5, CD24, PHACTR1, PRKY, TRAM1, TMEM59L, YWHAB, KCNB1, PDLIM2, MCM7, SDC4, ATP6V1H, BBOX1, HDAC1, CD163, MAPK1, PTPRR, PAQR6, BUB1B-PAK6, CA11, RAB29, BEX4, PRMT8, CAPN2, CDR2,
ATP6V1D, HSPA1B, MFSD2B, HSPA1A, UBE2B, PMP2, UROS, IER5, H2AC18, C4B_2, SYNE3, DUSP8, DLC1, NFIB, GBP1, PNMA2, CYP2J2, GP1BB, MXI1, SYT1, MPDZ, MAT2A, OSBPL11, PRKAR1B, PLCB1,
ECPAS, NECAP2, TMEM14C, ARF4, RAB40A, DLGAP4, HOPX, SLC1A3, SV2C, SEH1L, DGUOK, SNAP91, KLF6, UBE2K, SEPTIN4, SLC7A11, ID2, STXBP1, ATP1A3, APLNR, CERS1, NTRK2, CHD3, PHACTR2, NOMO2,
FGF12, ALDH4A1, ITPKA, KDM3A, VAMP3, RASGRP1, COL4A5, ACADVL, GAREM1, N4BP2L2, FBXO3, SPARC, DIRAS2, SLITRK3, CAMSAP1, BAIAP2, CLIC4, SYT2, MCTP1, MYT1L, SNAP23, CKMT1A, TCEAL9, SPAG9, GLS2,
MATN2, ADIPOR2, FXYD7, SPEN, PLAAT3, F8A3, ATP2B3, PRDX6, CAMK1, ACTB, HCN2, DKK3, LDOC1, SASH1, LRRN3, RAB40AL, SLC7A5, BSPRY, DDA1, HLA-DMA, DPY19L2, BHLHE41, TAF9, USP47, ANKHD1-EIF4EBP3,
ZC3H7B, UQCRFS1, MAOB, SEZ6L2, RAB2A, SV2A, TECPR2, SUB1, COL6A2, RECQL, RUNDC3A, DDAH1, STON1, ID3, PEG3, TMEM35A, STON1-GTF2A1L, DLGAP2, ST13, TSPYL2, DOCK4, COCH, GDE1, INPP5A, ZNF652,
DAPK1, GNPTAB, LGALS3, RSRP1, CACNB3, DCTN3, EYA1, CAMK2B, RGS4, MN1, KANK2, HMOX2, HIP1R, PKN2, ICAM2, GPC5, CLASP2, CAMTA2, LRP2BP, GMNN, CDKN1C, PI4KA, ANXA6, CHL1, SNN,
ZBTB16, NEFH, BCL11A, PPP2R1A, GNAI3, CDC50A, NUDT10, PTK2B, DPY19L2P2, SYT5, PDPK1, LMO3, JUN, MXRA7, IRF2, GAB4, RNF103-CHMP3, ITFG1, BCL2, CYLD, SCN2A, PYHIN1, PRKACB, CEP350, PAFAH1B1,
VIM, LARP7, DYNC1I1, PIEZO2, ZNF24, IGFBP3, BCL6, SRM, PTPRN, CCN1, KIF3C, PXDC1, PBX3, SIPA1L1, ZHX3, NDUFA5, SSX2IP, SEPTIN10, LDHA, GRIA3, SAFB2, ABL1, FAIM2, KLC1, RIN2,
MAP4K4, MMD, NRGN, RFK, ACHE, ZC3HAV1, GRIA1, RAP1GAP, LPP, AQP1, TNC, GBP3, NAP1L2, MIA3, RDX, KCNQ2, RABGAP1L, JMJD6, SLC14A1, H3-3A, IFITM2, GABBR2, DDAH2, PSRC1, BBX,
CDO1, SEPTIN8, FADS1, AEBP1, CDK5, PLSCR1, CDH18, BASP1, KCNJ4, DDR1, PDLIM5, SEPTIN5, WWTR1, TMOD1, MT1X, SH3BP5, RIT2, RAB3A, PPP1R16B, CCL2, CNNM1, TAC1, PCP4, TPPP3, AZGP1,
C1QB, FBXL15, GNG3, MAFB, PACS2, DDHD2, PLPPR4, PEG10, CALB1, LDB2, PPP1R7, DICER1, NPC1, ATP8B1, PDE2A, PPP3CA, PHF11, GOLIM4, ATP6V1B2, GOT1, LY6E, AHNAK2, KIFAP3, GNG7, MCL1,
TPD52L1, GBP2, RBFOX1, HCLS1, NAB1, ATP2A2, SCG3, CDK19, C2CD2L, IFITM3, REEP1, MDFIC, PDE10A, NEDD4L, SYT17, CD14, AFF1, SSPN, SLC1A1, POLR2M, CAMK2A, ARPC2, INPP4A, ULK1, RARB,
UQCRFS1P1, NPC2, RAB6A, ADD2, CKMT1B, PLP2, YES1, TMEM123, BTBD8, OXCT1, FABP5P3, PTPRN2, RPH3A, TOMM20, TOMM70, HSD17B7, RAB31, VLDLR, NDRG1, TMEM176B, AKR1C1, GABRB3, TSPAN13, STK26, LAMB2,
FGFR3, CLPTM1, TMEM14A, CLIC1, CLIP2, KCND3, YBX3, ACACB, RTN2, PRKD3, PDYN, C3, CDH7, PLCE1, KCNK1, VDAC1, MDH2, SLC8A2, ATP6V0E1, PLTP, NXT2, TRIL, P2RX5, CXCR4, WLS,
SCN3B, INSR, DEAF1, TNS3, PAK6, CSRP2, BLCAP, JPT1, HSPA2, AKAP12, NT5DC2, LDLRAD4, IPCEF1, SLC12A5, DUSP1, CALM1, FAM149A, SLC27A6, GJA1, CALD1, CLU, TMEM45A, TCAF1, CKAP4, DLEC1,
SREBF1, EMP3, KCNV1, BEX1, NDE1, EFNA1, PAM, CYFIP2, CACNB2, FXR1, PCSK1N, ADORA2A, IDH3G, HEG1, DYNLT1, CPNE3, RGS14, TSPYL4, H2AC19, SGK1, ID4, UQCRC2, NDUFS3, MYL6B, TMEM14B,
DRD1, AMPD2, KLF2, ANKMY2, HPCAL4, NPY, P4HA2, FBXW12, SORD, TPST2, BAIAP3, KATNB1, GNS, ADARB1, G3BP1, MEG3, HLA-DRA, HMGCR, CAMKV, OPCML, BCR, EID1, GMPR, PALLD, LDLR,
CAMK2N1, SACS, HMGB2, ADCY2, NBEA, ECHDC2, LRRTM2, PREPL, CYP46A1, PSMC3, ATP5PD, SLC44A1, TCF12, FABP5, SH3GL2, GRB10, PTPRC, EZR, GRM5, DPP6, SHC1, PTCH1, SNAP25, BMP7, PPFIA4,
NMNAT2, STAG2, C1R, MTHFD1, PCSK1, MAP2, ANXA1, EFHD1, TNPO1, SNRPN, KCNH2, PTDSS1, PRKCB, EGR3, NPL, SLC5A3, CIT, BCAS1, ELOVL4, TMEM144, PRR7, LAMP2, TMEM63A, TOB1, GFAP,
YPEL1, UNG, RASGRP2, ENTPD6, CAMK1D, EEF1D, PLIN1, MPPED2, EMP1, CBFB, EGFR, RAB6B, ARPP21, GPC4, TESC, NDUFV2, CYCS, LPCAT4, DMTN, CDC14C, TASOR, LAPTM5, AP1G2, SLCO3A1, RAPGEFL1,
TSPOAP1, BRSK2, IFITM1, NPTX1, CAPN3, NAP1L3, DPY19L4, HTR4, HOMER3, KLF10, IGF1R, RNF208, TPBG, VCAM1, GOLM1, DCPH1, ADGRB2, DIAPH2, SALL1, RREB1, RAPGEF4, LSM14A, MAP2K4, GAB2, DCX,
CHD7, SRPX, GUCA1ANB-GUCA1A, PPP2R2B, MYH10, MLC1, AMOTL2, SMYD3, DENND2B, TMX1, WDR6, CLMN, CDC14B, YAP1, CDH12, CD81, SUMO3, LARGE1, ZDHHC11, FAT1, LGALS8, FDFT1, PSD3, DYNLT3, SCN1A,
KCNF1, EMX2, SULT4A1, GLRB, COXFA4, GABRG2, RHOBTB3, SCN8A, MAST3, TRPS1, ATP2B1, ZHX2, PGK1, ADAMTSL3, RAB13, SNX6, BRINP1, TST, RASL12, NFKBIA, TMEM158, QKI, CMTM6, CHST15, GPHN,
MNS1, LAMP1, PZP, NEFM, ATP2B2, HLA-DRB3, ATRNL1, IRS2, PPFIA1, RO60, SNCB, PLXNB1, PAK2, SULF1, ATP6AP2, KLHL2, RYR1, HRAS, SRD5A1, DBP, CIB1, DDO, PCSK2, GABBR1, PCDH11Y,
ITSN1, ADGRA3, CAVIN1, LGR4, ST13P4, TGFBR3, PAICS, HLF, WNK1, H3-5, SMARCD3, ZNF395, NCDN, CCDC85B, ARHGEF10, CTDSP2, ACOT7, WWOX, PRKX, STK3, NDUFS8, CAMK2G, CAMKK2, CSRNP3, DGKB,
MBP, ERBB2, DLG2, FBXO41, ZC3H15, APOLD1, SNCA, VRK1, MID1IP1, ANP32B, AKR1C4, ATP6V1A, HIF3A, NLGN4X, CHGB, ACTN2, MRPL15, NCS1, KIAA0930, BAZ2B, HIPK1, OPRK1, BTG1, SHANK2, TSPAN7,
TMEM14EP, LHX2, PRKAG2, PCLO, GPI, RHOC, UNC119B, SLC9A7, IDS, ACTR2, RNASE4, FSTL1, SEPTIN11, TRA2A, TMEM268, LPAR1, MKRN4P, SF1, EPS8, VSIG4, NEAT1, TRAK1, PLOD2, ABLIM1, FKBP1B,
MYBPC1, KIF5A, EFEMP1, HEPH, CACNG3, DTNA, DPYSL4, RUNDC3B, CEP170B, HSPA12A, OGDHL, AP1S1, PTPRO, DSE, ZCCHC24, ST6GALNAC5, EPHB6, BEX2, MAP1A, POU3F2, F12, RBPJ, ACAA1, ERBIN, LAPTM4A,
ECM2, PJA1, GNAO1, JCAD, TSPAN6, STMN2, LRP10, H2AC8, SLCO4A1, BZW2, PASK, RBP4, SORL1, BCL11B, NECAB2, FOXN3, TULP3, CRLF1, MOAP1, PBXIP1, NETO2, TIMP1, SLC25A4, CHI3L1, LTBP1,
CSGALNACT1, LRRC49, BSN, ITGB1BP1, MARK4, NDFIP1, RGS2, SCN2B, SERPINA1, UBE2M, GAS7, ITGB8, HEY1, ZNF365, MAP4, JPH3, SRRM2, EGR4, RUFY3, SLC25A22, ENAH, YARS1, RXRA, EPCAM, MYLK,
NRXN1, YWHAE, CABP1, IFRD1, MACF1, ITPKB, NEBL, RAB15, TUBB2A, ACTN1, MME, TMT1A, ADAMTS1, SEMA6A, ANGPTL4, SMC1A, RNF41, NOMO1, MRTFB, ITGA6, SIX3, FERMT2, FGF9, TMBIM1, SCAMP5,
LPL, CD99, NOTCH1, ENSA, PARP12, SLC25A32, PPP3CB, AAK1, SUSD4, ZNF423, TOB2, L1CAM, ETV1, GRIA2, ATP6V0C, TNS1, NDUFAB1, PGBD5, CGREF1, HPRT1, GABARAPL1, DNAJB6, OSBPL1A, RBM6, ZFP36L1,
PHF24, DDX17, TXNIP, DNM1, HNMT, MAPRE3, LAMP5, NPAS2, PAPOLA, CAMTA1, KCND2, PIK3CB, ADAMTS3, KANK1, B4GALT6, GADD45B, S100A6, PAIP2B, LMOD1, RNF19A, PTMA, KLHL21, ANXA2P2, VGLL4, MYO10,
SLIRP, DYNC1LI2, ARHGAP44, PCDH9, LBR, UBE2N, CBX6, FLNA, SCN3A, MNDA, UQCRH, FAM216A, PPP3R1, SUCLA2, MYOT, IQSEC1, EEF1A2, CDK14, PLEKHB2, RGS7, ALDH1L1, HMCES, PDE4DIP, SOX9, NRXN3,
ZNF467, GUCY1A1, ADD3, CD63, PLPP3, VOPP1, GRIN1, APOC1, GNB5, STOM, LRIG1, G3BP2, NMT1, GLS, KDM5A, FOXP1, FAM234B, SAMD4A, KIF13B, AKR7A3, ATP5MJ, SPAG6, YWHAH, MKNK2, S100A11,
SYNJ2, EIF4EBP3, FRYL, FGF13, AHCYL1, ADCY1, ATF3, PAX6, BGN, SLITRK5, SLC25A12, C4A, SCG5, S100B, SWAP70, ADGRL1, NR2F1, GRM1, LYRM9, PRKCG, ADGRB3, EFNB3, GULP1, PDLIM4, DDX3X,
ENC1, ITGB1, PGAP4, MARCHF8, TBC1D30, UCHL1, DDX39A, AKR7A2, PLPP1, PLK2, CDH6, CX3CL1, NDRG4, NSG2, RAB6C, DAG1, EFHC1, AGAP2, NUDT11, OLFM1, ARHGAP32, WIF1, ELAPOR1, DMXL2, CSRP1,
PAIP1, GPR88, PGRMC1, NOTCH2, YWHAZ, MOBP, ENTPD3, VEZF1, SYNM, GCOM1, ACTR10, SORCS3, NFATC1, TSPO, ATP5MC3, DDN, TRPM3, DRC9, ADCY9, FNBP1L, OLA1, SH3BP4, NECAP1, CD44, MAPK9,
FNBP1, MYRF, RAB6D, DAAM1, CSPG5, PARD3, NUPR1, CDK18, TNFRSF1A, DHRS11, ARHGEF6, NDST3, NDRG3, PHLPP1, DLG4, RCAN2, REEP5, ABCA8, INSM1, PTPRT, HPCA, KL, ACTL6B, MAPK8IP2, NIT2,
CETN3, FGF2, PON2, ME3, RAB40B, AASDHPPT, ARHGEF40, DNALI1, PENK, WASF1, SLIT2, BARD1, TRIM37, LY6H, SYP, FAM107A, CREB3L2, GDF1, GRAMD2B, CDC42EP4, TPD52, CAMK1G, OFD1, UBXN7, ITPR1,
CTSH, MAP4K5, VWF, RHOBTB2, PDLIM7, ASCL1, CD59, FGFR1, DEPP1, KALRN, ATP2B4, TSPYL6, NSF, FOS, NEFL, TMEM14DP, UBE2NL, MIF, CDHR1, TOMM34, FKBP11, H2AZ1, DRD2, SLC39A14, AK1,
TMEM70, CALCOCO2, MAFF, KIAA0513, TAX1BP3, PACSIN2, SGPL1, GABRA4, DNAJC12, CAP2, SNX10, KCNAB2, CXCL12, CDC40, PHGDH, HIPK2, TMEM120B, SERPINB6, PNMA8A, PCMT1, ATP5MG, ITPRID2, DGKI, LRP3, IGSF1,
F8A2, TAGLN2, SCAMP1, INA, AGT, ENO2, DDIT4, LRRC8B, ARHGDIA, R3HDM1, RNFT2, NELL2, PHLDA1, MAPRE1, MSANTD3-TMEFF1, GNB1, WSB1, GARRE1, NSG1, MICAL2, SYNJ1, MAP1S, CACNG4, SEC23A, CD74,
PRODH, CAV1, SELENOP, PRPF40A, TPST1, SLC1A6, CDIP1, NTRK3, HLA-DRB1, ATP8A2, MSH2, PAK5, IL6ST, VSNL1, F8A1, CISD1, MARCHF3, UCHL3, HSPH1, SERPINI1, OPA1, ZEB2, ANGPT1, NRIP3, PNISR,
HSDL2, MAGEL2, TP53BP2, DBI, RPF1, ANKHD1, FGF1, CNKSR2, ARHGEF9, ST8SIA3, C1S, LRPAP1, ARG2, ACLY, IQGAP1, SHC3, CHMP3, FBXL18, URI1, GAP43, ATP6V1E1, PTBP1, NEK7, KCNIP1, ROCK1,
EXTL2, CHST3, GUCY1B1, MYZAP, SNURF, EML1, TRA, SELENBP1, SCG2, CRYAB, AKAP11, USP25, ID1, DNAJB1, THOC7, TCF4, PDE1B, SLC9A6, CDR1, FKBP1A, SV2B, TMEFF1, ATP5F1C, GAD2, FIG4,
EPHX1, PLA1A, CHRM3, HINT1, CLTB, WASF2, ATP1A2, BSCL2, SOX5, TAGLN3, AK5, FGF14, SMPD3, CA12, RALGDS, CD164, SNX7, ACTR3B, TIAL1, TCF7L2, MBNL2, TNS2, LRRFIP1, BDH2, DNM1L,
HTR2C, NLGN4Y, SERBP1, RTN1, ICAM5, NASP, RIMS3, RNF128, IL13RA1, SLC24A3, LRRC1, PLXNB2, RIC8B, GHITM, CHN1, GEM, DPYSL3, CYRIA, ADCY3, ATP8A1, POLR2K, PLCL2, ATP1A1, UGP2, DNAJA2,
DNAJB2, SERPING1, PLSCR4, PRKCH, HSPB1, TSPYL1, C4B, ANXA5, PRKCD, FBXO34, MAD1L1, TRIP6, SYNC, TF, TYROBP, MAST4, SPTB, SST, CORT, PTP4A2, SYNGR3, NDUFB2, COTL1, CYP4F3, HLA-DRB5,
DAAM2, RGS9, NAGPA, VCAN, MYO6, ZMAT4, PRKCZ, TFEB, TGIF1, ITGA7, MKRN1, NPAS3, CALM3, PALM2AKAP2, ERLIN2, SAP30BP, MORC2, LZTS1, FZD5, PCDH8, FOCAD, CACNA2D3, MEIS2, GNG12, PFKFB3,
PCDH11X, P2RX7, RYR2, TBC1D9, SORBS2, WDR47, CD200, MDH1, IL17RB, HOMER1, BAG3, CLDN5, NDEL1, GABRA1, GUCA1A, H2AC4, ARF3, GRM3, CP, RARRES2, DOCK3, AP3B2, PPP1R1A, NPY1R, GPRASP1,
NME1, DNM3, CCT2, RALYL, DERA, ARHGAP5, ZBTB20, PLEKHB1, GPR17, ST13P5, BBLN, AGBL2, SLC4A3, DCAF6, MCM5, AHNAK, C1QA, ARPP19, SYNCRIP, ABCA1, KCNN2, RGS17, KLF4, HSPA13, TRAC,
CDH19, SYN2, COX7A2L, DCLK1, ATP5F1B, CRYM, HIVEP2
